Organism: Homo sapiens
Source: Harmonizome dataset Tahoe Therapeutics Tahoe 100M Perturbation Atlas
Set type: drug perturbation
Association: gene-drug perturbation associations by differential expression of gene following drug perturbation
Measurement: gene expression by RNA-seq

Increased expression (100):
AKAP12, ITGA2, STC1, PITPNC1, PDE4D, PLOD2, UACA, RPS6, VMP1, GPRC5A, BASP1, CRIM1, RPS2, MT2A, HSP90AB1, HSP90AA1, DCBLD2, MCL1, MSN, ELL2, ZFP36, CEMIP, BTG1, IGFBP3, VIM,
TFPI, RPS12, TBC1D8, WWOX, EPAS1, AXL, RPS8, KTN1, ALCAM, ERRFI1, TM4SF1, IMMP2L, NPM1, ATP2B1, GRAMD1B, HNRNPA1, PDLIM5, DSPP, WWC1, HNRNPU, DOCK5, HIVEP2, RFFL, MYADM, RNF145,
RPS7, LAMC2, PTPN12, PMEPA1, SET, RPL37A, DGKD, NRIP1, RPLP2, RPL23, ITGB5, HMGA2, SLC2A3, MYO10, RPL17-C18orf32, CLU, BMP6, GAPDH, UBE2E1, NAP1L1, UGCG, RPL21, ANP32B, MAP7, RND3,
SEMA3C, LRRFIP1, IQCJ-SCHIP1, RPS17, SOX9, PDZD8, NHS, RPS3, WWTR1, ITPRID2, USP47, ZBTB38, PCBP2, ETS1, PPP1R15A, PABPN1, ZNF638, TOP1, BPTF, ARHGAP42, ANXA5, MT1X, CCDC88A, PPFIBP1, H1-2

Decreased expression (100):
TMSB10, SERPINE1, MDM2, RNF213, HSPA5, NDRG1, SOD2, ANXA2, PARD3, SPTBN1, AKR1C2, ZCCHC7, AHNAK, PAPPA, IGF1R, FTH1, CA12, PTPRJ, MON2, TXNRD1, TNS3, AUTS2, PGK1, HDLBP, PTGS2,
SLC35F3, KDM3A, IARS1, BIRC6, SBF2, CD55, ACTN4, PKM, DAPK1, USP3, ATG7, AHNAK2, FTL, CLINT1, NCOA7, MORF4L2, ALDH1A1, LDHA, PARP14, ZBTB20, SEC31A, CLTC, KCNMA1, TRIO, COPA,
KIRREL3, P4HB, EIF1, AKT3, CANX, SPAG9, AKR1B1, RPL4, GFPT1, LOC112694756, MAP1B, PTK2, FLNA, THSD4, ABTB3, FNIP1, RAB1A, DDX60L, SCD, USP34, TBC1D22A, HELZ, TMSB4X, GOLGA4, UBC,
PTMA, NAV2, TKT, HSPA9, GNPDA1, KCTD9, SRP54, RPS6KC1, RAP1B, ANXA4, ZFAND3, PTPRM, SLCO1B3-SLCO1B7, CSGALNACT1, SP100, ANKIB1, COG5, RPS24, WDR45B, CMIP, PLEC, PMM2, TNKS, ASAP1, PLCB4

Set: Azithromycin (hydrate)_A549
Azithromycin (hydrate) perturbation in A549 cell line (Tahoe Therapeutics)
